# 3d SLP

Organism: Rattus norvegicus
Source: Enrichr library TG GATES 2020
Set type: genes differentially expressed in rat or human cells and tissues after a compound
Resource: https://toxico.nibiohn.go.jp/english/

Genes (46):
Adora2b, Aplp1, Armcx1, Aurka, Cd74, Cisd2, Clca2, Crebbp, Egr1, Ephx2, Gpx2, Hspb1, Idi1, Ifit3, Kif20b, Kif22, Kifc1, LOC100911030, Mal2, Me3, Mocos, Mvd, Ncald, Nupr1, Pex11a,
Pilra, Pip4p2, Pla2g2d, Plekhb1, Rab30, Rhof, RT1-Da, RT1-Db1, Sgk1, Shcbp1, Siglecf, Slc16a6, Slc1a2, Smpdl3b, Socs2, Spc25, Tmem106a, Tmem144, Trib3, Tstd3, Ttk
